Gene list: Transcriptomic Camkii-Dars2 Neuronal Knockout GSE141055 1
Species: Mus musculus
Database: Enrichr library RNAseq Automatic GEO Signatures Mouse
Study: GSE141055
Set type: genes differentially expressed between conditions of a GEO RNA-seq study

Up-regulated or higher (250):
Atp7b, Trim56, Hltf, Idua, Slc6a8, Ugt8a, Lacc1, Il6st, Akna, Sp100, Plaur, Hyal1, Zfp984, Clec14a, Liph, Hspg2, Clpb, Cd9, Apcdd1, Mocos, Prune2, Sowahc, Wsb1, Slc7a3, Hfe,
Dram2, Edem2, Gjc1, Elovl7, Ccl6, Slc25a22, Gnl3, Cald1, Txnip, Tek, Prkab2, Man2b1, Tmbim1, Gna15, Edn3, Gars1, Cd38, Angptl6, Cyb5r1, Pde3a, Arl14ep, H2-Q6, Aldh1l2, Tanc1, H2-D1,
Plod3, Hacd4, Plau, Fbln5, Pabpc4, Naprt, Ncapg2, Pde3b, Smad9, Accs, Tars1, Repin1, Cd84, H2-Q7, Mybl1, Plcd4, Arhgap31, Sesn2, Smarcd2, Gas2l3, Trip10, Atm, Lonp1, Sat1, Slc16a14,
Arl5c, Adcy7, Mcm8, Tor3a, Shmt1, Abcc4, Phyhd1, Fgd2, Gvin1, Cryz, Plekhg2, Optn, Adam15, Cd22, Tmem252, Fbn1, Sipa1, Arrdc4, Aasdh, Mthfd2, Nbdy, Tnmd, Mreg, Rida, Asns,
Lair1, Ermard, Ikzf2, Slc5a5, Id3, Gm8113, Niban1, Samhd1, Cd72, Akap13, Arhgap19, Itpr2, Rfc4, Anxa4, mt-Cytb, Slc4a7, Bid, Hmga1, Pkhd1l1, Ppie, Abcb1b, Mctp2, Shmt2, Parp12, Ddit3,
Zim1, Esam, Ptges, Lars1, Ecm1, Fip1l1, AA986860, C4b, Slc30a4, Peg10, Wdr27, Ccr5, Mars1, Aen, Gfap, Stx16, Ndc1, Tgif1, Nkx3-1, Naga, Vamp5, Stc2, Kcmf1, Rasa4, Dynlt1b,
Mr1, Arhgef11, Itga1, Grn, Rab29, Cpne3, Stx2, Traf1, Zfp1008, Lsp1, Rps6ka1, Vars1, Vcl, Nhlrc3, Zfp36, Creg1, Pck2, Myo1e, Cd93, Edem1, Pycr1, Eprs1, Gsap, Rgs5, Kif9,
Acvrl1, Cks2, Adgrl4, Lgals8, Zfp677, Chac1, Rttn, Tmco4, Slc14a1, Inpp4b, Adamts1, Hexa, Cd86, Notch3, Cyp1b1, Flna, Samsn1, Sall1, Plscr1, Dock10, Zfas1, Sgpl1, Elk3, Scara3, Cars1,
Ccng1, Rasal3, Sparc, Erlin2, Slc1a4, Ace2, Hcn3, Ppp2r3a, Pecam1, Cyb561a3, Shroom4, Adgrf5, Nkd1, Gvin4, Apaf1, Phf10, Tpp1, Igf2r, Pcsk4, Hspa9, Podxl, Thbd, Sars1, Mx1, Fnip2,
Ly6c1, Washc4, Rhbdd1, Zmym6, Egfl7, Pak2, Heg1, Trim12c, Tnfsf10, Itpripl2, Parp4, Bgn, Hps3, Lims1, Rab8b, Noc2l, Stab1, Rnf213, Xdh, Sord, mt-Co3, Mitf, Cd55, Igsf10, Treml2

Down-regulated or lower (250):
Add2, Agap2, Akap6, Akt2, Aldoc, Ap3m2, Ap4s1, Apln, Ar, Arhgef4, Arhgef9, Ash1l, Atg9a, Atl1, Atp1a1, Atp2b1, Atp2b2, Atp2b3, Atp6v1g2, Atp9a, B4galt2, Bbln, Bcan, Bcor, Bhlhe40,
Brinp1, Brinp2, Brsk1, Btbd17, Btbd8, C1ql3, C1qtnf4, Cacnb3, Camk2a, Camk2b, Camk2n1, Camk4, Camkk1, Camkk2, Camta1, Cbln2, Cbx6, Cdk5r1, Cdk5r2, Chn1, Chrm1, Chrm2, Chrm4, Clcn4, Clstn1,
Cnih3, Cox8a, Cpeb4, Cplx2, Csnk1g2, Ctxn1, Cx3cl1, Cyp51, Dgkz, Dlgap1, Dlgap3, Dmtn, Dnajb5, Dnm1, Dusp14, Dusp7, Eef1a2, Egln1, Egr1, Egr3, Elapor2, Enc1, Enho, Epb41l1, Epha4,
Epop, Erich3, Erf, Exph5, Fam13b, Fbxo9, Fdft1, Fdps, Fkrp, Foxo3, Frrs1l, Fzd3, Gabra4, Gas7, Glul, Gm9830, Gnb5, Gpm6a, Gpr158, Gpr162, Grm3, Gse1, Hipk3, Hipk4, Hmces,
Hmgcr, Hmgcs1, Idi1, Igfbp6, Ildr2, Inka2, Insig1, Itpr1, Jdp2, Jph3, Jph4, Jpt1, Kat6b, Kcnh3, Kcnip2, Kcns1, Kcns2, Kcnv1, Kctd1, Kif5a, Kif5c, Kirrel2, Klf10, Ldlr, Lingo1,
Lmo3, Lrrc4, Lrrc4c, Lzts1, Lzts3, Magee1, Map2, Map3k10, Mapt, Mast3, Mb21d2, Mei1, Mfge8, Mgll, Mn1, Mpp2, Msmo1, Mvd, Mxd1, Nab2, Nanos1, Ncald, Ndrg4, Necab3, Nectin1,
Neto1, Ngef, Arc, Nol4, Nptn, Nptx1, Nr3c1, Nrgn, Nt5c2, Ntng2, Pacsin1, Pcsk2, Pfkp, Phactr1, Phactr3, Phyhip, Pink1, Pip4k2c, Pitpnm2, Pja2, Pld3, Plk5, Pou3f2, Ppme1, Ppp1r9a,
Ppp3ca, Ppp3r1, Prkacb, Prkca, Prrt3, Ptprj, Ptprt, Purb, Rab11b, Rab33a, Rab3a, Rasl10b, Rbfox1, Robo2, Rorb, Rtn3, Scd1, Scg5, Scube1, Sec14l2, Septin5, Sertad1, Shroom2, Sipa1l1, Slc30a3,
Slc39a10, Slc8a2, Smarca2, Snap25, Snn, Sntb2, Sort1, Spag9, Spata2l, Spsb3, Sptan1, Sptbn2, Sstr3, St3gal5, Stx1a, Stx1b, Susd4, Syngr3, Synpo, Syp, Syt5, Tafa2, Tcf25, Tdg, Tesc,
Tfrc, Tmem132a, Tmem151a, Tmem198, Tpgs1, Tppp, Trak1, Trim37, Tro, Tsnax, Tspan7, Tspyl4, Ttbk1, Ttc9b, Tuba4a, Tubb3, Tyro3, Ubtf, Vasn, Wdr13, Wee1, Ypel1, Ywhah, Zfp365, Zfp523
